Gene list: ATAD2B
Organism: Homo sapiens
Source: Harmonizome dataset CM4AI KOLF21J CRISPRi Gene Perturbation Atlas
Set type: gene perturbation
Association: gene-gene perturbation associations by differential expression of gene A following perturbation of gene B
Measurement: gene expression by RNA-seq
ATPase family, AAA domain containing 2B. The protein encoded by this gene belongs to the AAA ATPase family. This family member includes an N-terminal bromodomain. It has been found to be localized to the nucleus, partly to replication sites, consistent with a chromatin-related function. Alternative splicing of this gene results in multiple transcript variants. [provided by RefSeq, Jul 2014] (NCBI Entrez Gene Database, 54454)

Increased expression (285):
MAP3K7CL CACNA1I MFAP4 C11orf87 BRINP3 RGL4 ABCG4 MS4A15 KCNE4 TTLL9 CCDC38 HIPK4 LRRC61 SLC15A5 PAX8 RSPH6A CABP4 NANOS2 CELA3A PCDHB8 HORMAD2 TBX15 RASSF10 CCDC63 SKOR2
GJB5 AIFM3 TBATA ATOH1 PSD2 CD34 VPREB3 GLB1L CACNG3 GPR179 FOXB2 GPRC5A TAS2R46 ADAM20 ADAM21 SDSL RHOJ NPR3 GALR2 TMC8 SP6 ITIH6 GAD1 TMEM132C DDX53
SGCG ERAP2 BTBD19 NR2F2 TMEM184A TGM2 SLC6A3 TBC1D3I ACSL5 BDKRB1 SRPK3 TSPAN8 RTL1 IMPG1 SMTNL2 TRPA1 PXDC1 PMP22 LRRC73 VCX3A PNLIPRP1 GNGT2 LRRC8C-DT PEAK3 ODAPH
ALKAL1 VXN MARCHF9 CFAP157 BNIP5 GK3 CCN5 SMIM38 CFAP65 RBM46 CNTFR CAPN14 COX7A1 OR2A5 DDX43 PVRIG DNMT3L ZNF597 SPMIP11 ARHGDIG GUCA1C HLF NAPSA PCDHA1 KLHL31
ATP2B3 GJD2 MYOC C1QTNF7 FAS KLRF1 UBL4B MYH15 TFEC LDHAL6A COL6A6 IRF8 MED29 NNMT GFY IDI2 AQP7 ARR3 SPHKAP GLOD5 PCP2 TIGD3 MAGED4B CAMK2B BTNL8
EHF SEMG1 CLIC2 SHOX2 RAD21L1 ROS1 LRRC25 CEBPA CLDN34 FLRT3 GOLGA6B AMN ZC3H12D PCDHA11 PCDHGA3 EVPLL KLK15 HCK COX7B2 PLEKHN1 ZCCHC12 MROH7 FAM209B FAM209A SAMD7
ADAM8 TEX12 C20orf144 FBP2 NPFFR1 SERINC3 SPATA3 CGB2 PCDH12 CTAGE4 LRRC43 ZNF534 KCNA7 MMP3 STRC ESPNL WBP2NL HSPB2 PXT1 ROM1 FBXO15 ACTR3C GOLGA6C TULP2 IER5L
AADACL3 APOL6 ADAM12 FNDC9 PLGLB2 LMAN1L PALMD PCDHGB5 EIF4E1B SYTL4 TBPL2 TSKS C11orf42 CCDC177 TEDC1 IFI16 NOTCH4 CFAP70 REEP1 FABP6 TANK ABRAXAS1 TMEM245 CDCA7L BTF3L4
GPX2 MEGF10 GET4 HLA-DMB DRAM1 ATP6V1A PGM1 NUP50 LAMA4 FSD1L ATRAID ANKRD28 TOMM40 MIB2 GNA12 FCRL5 APOH EVI2B EFCAB5 ARL11 DRICH1 TDRD12 CCDC110 NLRP2 PCDH17
PABPC4L IGF1 NFIL3 DNM2 PDLIM4 LCT NRG3 PAFAH1B3 SMIM14 JOSD1 LRRC4B LIN54 ZFP14 LARP1B S100A11 UROS ABHD10 BICDL2 RPL13A MARS1 TRPM7 CLTA CA8 VKORC1 HIBCH
ZNF678 COX17 PPP2R1B ZNF19 FAM120B CCDC172 GSK3B CEP290 TTC31 PACC1 AKAP9 DOHH MIMS1 STMN3 UBN2 C2orf42 ZNF587 STRIP1 FAAH2 UBE2H NRXN1 SLC3A2 RPS5 PTPRG TIGD1
PINK1 NEIL1 H2AC13 GNG3 PSMB7 ANGPT1 DPAGT1 RPL10 CLMN MYH14

Decreased expression (131):
- ASTE1 (asteroid structure-specific endonuclease 1)
- ACTL6B (actin like 6B)
- STAR (steroidogenic acute regulatory protein)
- SLC67A1 (solute carrier family 67 member 1)
- FLNA (filamin A)
- FAM194C (family with sequence similarity 194 member C)
- ADAMTS17 (ADAM metallopeptidase with thrombospondin type 1 motif 17)
- SLITRK4 (SLIT and NTRK like family member 4)
- ANKDD1A (ankyrin repeat and death domain containing 1A)
- SLC44A4 (solute carrier family 44 member 4)
- SHC4 (SHC adaptor protein 4)
- TMED6 (transmembrane p24 trafficking protein 6)
- ATAD2B (ATPase family AAA domain containing 2B)
- GGACT (gamma-glutamylamine cyclotransferase)
- IDO2 (indoleamine 2,3-dioxygenase 2)
- FAM110D (family with sequence similarity 110 member D)
- NGEF (neuronal guanine nucleotide exchange factor)
- ENPP6 (ectonucleotide pyrophosphatase/phosphodiesterase 6)
- ATOH7 (atonal bHLH transcription factor 7)
- TTLL10 (tubulin tyrosine ligase like 10)
- VSTM2L (V-set and transmembrane domain containing 2 like)
- NPSR1 (neuropeptide S receptor 1)
- USP26 (ubiquitin specific peptidase 26)
- ANKRD31 (ankyrin repeat domain 31)
- CDH22 (cadherin 22)
- DAPL1 (death associated protein like 1)
- EXD1 (exonuclease 3'-5' domain containing 1)
- PENK (proenkephalin)
- BST1 (bone marrow stromal cell antigen 1)
- TPTE2 (transmembrane phosphoinositide 3-phosphatase and tensin homolog 2)
- EFCC1 (EF-hand and coiled-coil domain containing 1)
- SCNN1B (sodium channel epithelial 1 subunit beta)
- CHCT1 (CHD1 helical C-terminal domain containing 1)
- SEC61G (SEC61 translocon subunit gamma)
- TMPRSS9 (transmembrane serine protease 9)
- H1-1 (H1.1 linker histone, cluster member)
- ATP2A1 (ATPase sarcoplasmic/endoplasmic reticulum Ca2+ transporting 1)
- CCDC22 (CCC complex scaffolding subunit CCDC22)
- HMOX1 (heme oxygenase 1)
- SNCB (synuclein beta)
- ATP6V1C2 (ATPase H+ transporting V1 subunit C2)
- VTI1A (vesicle transport through interaction with t-SNAREs 1A)
- GGT1 (gamma-glutamyltransferase 1)
- STK32A (serine/threonine kinase 32A)
- ZFYVE28 (zinc finger FYVE-type containing 28)
- SLC7A6 (solute carrier family 7 member 6)
- TMEM167A (transmembrane protein 167A)
- HNRNPD (heterogeneous nuclear ribonucleoprotein D)
- MRNIP (MRN complex interacting protein)
- ZNF383 (zinc finger protein 383)
- MCRIP2 (MAPK regulated corepressor interacting protein 2)
- CDC27 (cell division cycle 27)
- ERGIC2 (ERGIC and golgi 2)
- GRAMD2B (GRAM domain containing 2B)
- ATP5MC2 (ATP synthase membrane subunit c locus 2)
- RFX8 (regulatory factor X8)
- FAM20A (FAM20A golgi associated secretory pathway pseudokinase)
- VDAC2 (voltage dependent anion channel 2)
- DYRK3 (dual specificity tyrosine phosphorylation regulated kinase 3)
- PLXNC1 (plexin C1)
- RETREG3 (reticulophagy regulator family member 3)
- CHD5 (chromodomain helicase DNA binding protein 5)
- KCTD19 (potassium channel tetramerization domain containing 19)
- AMACR (alpha-methylacyl-CoA racemase)
- HLA-DRA (major histocompatibility complex, class II, DR alpha)
- TSBP1 (testis expressed basic protein 1)
- TTC39A (tetratricopeptide repeat domain 39A)
- ENO3 (enolase 3)
- FUT4 (fucosyltransferase 4)
- STIM2 (stromal interaction molecule 2)
- NASP (nuclear autoantigenic sperm protein)
- EVA1A (eva-1 homolog A, regulator of programmed cell death)
- ATXN7L2 (ataxin 7 like 2)
- RABGGTA (Rab geranylgeranyltransferase subunit alpha)
- MCMDC2 (minichromosome maintenance domain containing 2)
- KAT6B (lysine acetyltransferase 6B)
- CCNA2 (cyclin A2)
- HIVEP3 (HIVEP zinc finger 3)
- SCAMP3 (secretory carrier membrane protein 3)
- MBNL1 (muscleblind like splicing regulator 1)
- COPS5 (COP9 signalosome subunit 5)
- APOBEC3B (apolipoprotein B mRNA editing enzyme catalytic subunit 3B)
- IL20RB (interleukin 20 receptor subunit beta)
- SMOX (spermine oxidase)
- PLA2G7 (phospholipase A2 group VII)
- NME1 (NME/NM23 nucleoside diphosphate kinase 1)
- FBXO30 (F-box protein 30)
- GNS (glucosamine (N-acetyl)-6-sulfatase)
- DPY19L1 (dpy-19 like C-mannosyltransferase 1)
- HLA-E (major histocompatibility complex, class I, E)
- MICAL2 (microtubule associated monooxygenase, calponin and LIM domain containing 2)
- CITED2 (Cbp/p300 interacting transactivator with ED-rich tail 2)
- BRD4 (bromodomain containing 4)
- ADPRM (ADP-ribose/CDP-alcohol diphosphatase, manganese dependent)
- ZHX2 (zinc fingers and homeoboxes 2)
- IGFBP4 (insulin like growth factor binding protein 4)
- GPATCH3 (G-patch domain containing 3)
- TMEM109 (transmembrane protein 109)
- PTAFR (platelet activating factor receptor)
- ADAMTSL4 (ADAMTS like 4)
- PPP1R1B (protein phosphatase 1 regulatory inhibitor subunit 1B)
- SCML1 (Scm polycomb group protein like 1)
- MAP3K15 (mitogen-activated protein kinase kinase kinase 15)
- RUNDC3A (RUN domain containing 3A)
- ZFP69 (ZFP69 zinc finger protein)
- PARD3B (par-3 family cell polarity regulator beta)
- ADAM32 (ADAM metallopeptidase domain 32)
- HIPK2 (homeodomain interacting protein kinase 2)
- RBMXL1 (RBMX like 1)
- UBA2 (ubiquitin like modifier activating enzyme 2)
- RPS6KA1 (ribosomal protein S6 kinase A1)
- DNAJA3 (DnaJ heat shock protein family (Hsp40) member A3)
- RHOF (ras homolog family member F, filopodia associated)
- TRMT10C (tRNA methyltransferase 10C, mitochondrial RNase P subunit)
- SEC23B (SEC23 homolog B, COPII component)
- EFR3B (EFR3 homolog B)
- LSM8 (LSM8 homolog, U6 small nuclear RNA associated)
- MTRF1 (mitochondrial translation release factor 1)
- WDR91 (WD repeat domain 91)
- TMEM44 (transmembrane protein 44)
- KIF26A (kinesin family member 26A)
- PDRG1 (p53 and DNA damage regulated 1)
- PLXNA3 (plexin A3)
- SIKE1 (suppressor of IKBKE 1)
- WFS1 (wolframin ER transmembrane glycoprotein)
- SLC35A1 (solute carrier family 35 member A1)
- FAM177A1 (family with sequence similarity 177 member A1)
- EBPL (EBP like)
- HS1BP3 (HCLS1 binding protein 3)
- RNF115 (ring finger protein 115)
- CLMP (CXADR like cell adhesion molecule)
